Organism: Homo sapiens
Source: Enrichr library LINCS L1000 Chem Pert
Set type: genes differentially expressed after treatment with a drug or compound
Resource: https://clue.io/

Up-regulated or higher (112):
- ACE2 (angiotensin converting enzyme 2)
- ACSL3 (acyl-CoA synthetase long chain family member 3)
- ACSM3 (acyl-CoA synthetase medium chain family member 3)
- ADGRL2 (adhesion G protein-coupled receptor L2)
- APOD (apolipoprotein D)
- ASPM (assembly factor for spindle microtubules)
- BAZ2B (bromodomain adjacent to zinc finger domain 2B)
- BCHE (butyrylcholinesterase)
- BDH2 (3-hydroxybutyrate dehydrogenase 2)
- C1orf54 (chromosome 1 open reading frame 54)
- CARMIL1 (capping protein regulator and myosin 1 linker 1)
- CCDC28A (coiled-coil domain containing 28A)
- CCNG1 (cyclin G1)
- CCNG2 (cyclin G2)
- CFB (complement factor B)
- CITED2 (Cbp/p300 interacting transactivator with ED-rich tail 2)
- CLGN (calmegin)
- COBL (cordon-bleu WH2 repeat protein)
- COBLL1 (cordon-bleu WH2 repeat protein like 1)
- CPD (carboxypeptidase D)
- CPS1 (carbamoyl-phosphate synthase 1)
- CRYZ (crystallin zeta)
- CXCL13 (C-X-C motif chemokine ligand 13)
- DAB2 (DAB adaptor protein 2)
- DCUN1D4 (defective in cullin neddylation 1 domain containing 4)
- DEFB1 (defensin beta 1)
- DEPTOR (DEP domain containing MTOR interacting protein)
- DNAJB1 (DnaJ heat shock protein family (Hsp40) member B1)
- EFHC1 (EF-hand domain containing 1)
- EGF (epidermal growth factor)
- EGFL6 (EGF like domain multiple 6)
- EGFR (epidermal growth factor receptor)
- EIF4B (eukaryotic translation initiation factor 4B)
- ELF5 (E74 like ETS transcription factor 5)
- ENPP2 (ectonucleotide pyrophosphatase/phosphodiesterase 2)
- ERBB4 (erb-b2 receptor tyrosine kinase 4)
- FNBP1 (formin binding protein 1)
- FXR1 (FMR1 autosomal homolog 1)
- GABARAPL1 (GABA type A receptor associated protein like 1)
- GABRP (gamma-aminobutyric acid type A receptor subunit pi)
- GAS1 (growth arrest specific 1)
- GNE (glucosamine (UDP-N-acetyl)-2-epimerase/N-acetylmannosamine kinase)
- GPNMB (glycoprotein nmb)
- GRAMD2B (GRAM domain containing 2B)
- GTF3C3 (general transcription factor IIIC subunit 3)
- HSP90B1 (heat shock protein 90 beta family member 1)
- HSPA1A (heat shock protein family A (Hsp70) member 1A)
- HSPA4L (heat shock protein family A (Hsp70) member 4 like)
- HSPA6 (heat shock protein family A (Hsp70) member 6)
- HSPB8 (heat shock protein family B (small) member 8)
- HSPD1 (heat shock protein family D (Hsp60) member 1)
- IFITM1 (interferon induced transmembrane protein 1)
- ITPRID2 (ITPR interacting domain containing 2)
- JARID2 (jumonji and AT-rich interaction domain containing 2)
- KIF14 (kinesin family member 14)
- KIF20A (kinesin family member 20A)
- LAMA4 (laminin subunit alpha 4)
- LANCL1 (LanC like glutathione S-transferase 1)
- LDHB (lactate dehydrogenase B)
- LETMD1 (LETM1 domain containing 1)
- LUM (lumican)
- MDFIC (MyoD family inhibitor domain containing)
- MEIS1 (Meis homeobox 1)
- MID1 (midline 1)
- MINDY1 (MINDY lysine 48 deubiquitinase 1)
- MMUT (methylmalonyl-CoA mutase)
- N4BP2L2 (NEDD4 binding protein 2 like 2)
- NBR1 (NBR1 autophagy cargo receptor)
- NDUFA10 (NADH:ubiquinone oxidoreductase subunit A10)
- NFAT5 (nuclear factor of activated T cells 5)
- NUCB2 (nucleobindin 2)
- ORC4 (origin recognition complex subunit 4)
- OSBPL9 (oxysterol binding protein like 9)
- PDCD4 (programmed cell death 4)
- PDZK1 (PDZ domain containing 1)
- PECR (peroxisomal trans-2-enoyl-CoA reductase)
- PEG10 (paternally expressed 10)
- PHACTR2 (phosphatase and actin regulator 2)
- PLAGL1 (PLAG1 like zinc finger 1)
- PLCB4 (phospholipase C beta 4)
- PLIN2 (perilipin 2)
- PLTP (phospholipid transfer protein)
- PRAME (PRAME nuclear receptor transcriptional regulator)
- PSMD10 (proteasome 26S subunit, non-ATPase 10)
- PTP4A1 (protein tyrosine phosphatase 4A1)
- PVALB (parvalbumin)
- RGS2 (regulator of G protein signaling 2)
- RND3 (Rho family GTPase 3)
- RPL31 (ribosomal protein L31)
- SAT1 (spermidine/spermine N1-acetyltransferase 1)
- SCAF11 (SR-related CTD associated factor 11)
- SDCBP (syndecan binding protein)
- SF3B1 (splicing factor 3b subunit 1)
- SFRP1 (secreted frizzled related protein 1)
- SH3BP5 (SH3 domain binding protein 5)
- SLC11A2 (solute carrier family 11 member 2)
- SLC26A2 (solute carrier family 26 member 2)
- SLC35A3 (solute carrier family 35 member A3)
- SLC3A1 (solute carrier family 3 member 1)
- SLC6A14 (solute carrier family 6 member 14)
- STAM (signal transducing adaptor molecule)
- TBC1D8 (TBC1 domain family member 8)
- TCN1 (transcobalamin 1)
- TNFSF10 (TNF superfamily member 10)
- TOB1 (transducer of ERBB2, 1)
- TRAF5 (TNF receptor associated factor 5)
- TRIM2 (tripartite motif containing 2)
- TUG1 (taurine up-regulated 1)
- UBXN7 (UBX domain protein 7)
- VTCN1 (V-set domain containing T cell activation inhibitor 1)
- ZBTB18 (zinc finger and BTB domain containing 18)
- ZC3H15 (zinc finger CCCH-type containing 15)

Down-regulated or lower (82):
BOP1 SULF1 TGFB1 EBP CD320 SLC7A11 HOPX THBS1 PYCR1 NQO1 CEACAM6 BMP2 ABCB6 ID1 SCARB1 PNP CIRBP KLF4 PRKCD SYNGR3 IKBKE DHRS2 CHST15 AMDHD2 NFKBIA
FILIP1L FOXG1 ABCC3 ACAT2 AMIGO2 ZFP36L2 TGFBI CCL2 ENC1 EIF4EBP1 PMEPA1 CORO1A CEACAM5 FAH MMD DUSP5 EIF5A INHBA TUBA4A CDC42 ID3 HACD3 CRLF1 MARCKSL1 SRM
BGN CLTB BHLHE41 DUSP4 CDKN1A NXT1 COMP PXMP2 IER3 COL10A1 CSTA TM4SF1 LOC728855 AEBP1 SMAD7 SERPINE1 LRP8 MYBL2 PAFAH1B3 PLN SCD TAGLN JAG1 AREG NRN1
NTRK2 MYH11 KLF2 PRSS2 CERS6 PEA15 GPRC5A

Gene set: LJP005 SKBR3 24H-geldanamycin-0.37
